Gene set: Pentoxifylline_NCI-H661
Species: Homo sapiens
Database: Harmonizome dataset Tahoe Therapeutics Tahoe 100M Perturbation Atlas
Description: Pentoxifylline perturbation in NCI-H661 cell line (Tahoe Therapeutics)
Set type: drug perturbation
Association: gene-drug perturbation associations by differential expression of gene following drug perturbation
Measurement: gene expression by RNA-seq

Increased expression (100):
COL3A1, NTM, HSPA5, IMMP2L, ANKRD33B, RPLP1, GAPDH, PCLO, RPS8, LRRC4C, IRF2BP2, RPS2, TMSB10, RPS16, RPL23, RBMS3, ERBB4, WSB1, RPS12, GPC3, RPLP0, SAMD4A, ADGRV1, MDK, LPIN2,
GNAS, TPT1, ADGRL2, PCDH7, SREBF2, MAP4K4, BHLHE40, NR2F1, CTNNA3, HECTD1, CDH19, FOXP2, RPL4, SUN1, VPS54, AHNAK, HMCN1, SOX2, CTNNA2, LOC112694756, EEF1G, PRELID2, FNDC3A, DOCK5, ATRX,
GSE1, CAMTA1, COL1A2, SNAPC1, ZNFX1, RPS27A, FAM177A1, IFIH1, SFRP4, SCD, NACA, HIVEP1, AFF4, LRMDA, LUZP2, KCTD16, RBM20, MEF2C, RPL30, ARHGEF4, ELF2, SEC22A, RPLP2, MED12L, RPL35,
MKI67, RPS6, ABCF1, ADGRG6, RPL37, ASPM, RAB31, UPP1, ID1, SQSTM1, RPL9, NFE2L1, RPL26, TAS2R14, ISG15, ZFP36, RNF216, SREBF1, PPP1R15A, EHMT1, KDM2B, ENO1, SKIL, SIPA1L3, RPS6KC1

Decreased expression (100):
- TSC22D2 (TSC22 domain family member 2)
- RERE (arginine-glutamic acid dipeptide repeats)
- FNDC3B (fibronectin type III domain containing 3B)
- PHIP (PHIP subunit of CUL4-Ring ligase complex)
- HSP90AB1 (heat shock protein 90 alpha family class B member 1)
- PPP1R12A (protein phosphatase 1 regulatory subunit 12A)
- NFKBIA (NFKB inhibitor alpha)
- ZNF292 (zinc finger protein 292)
- PGAP1 (post-GPI attachment to proteins inositol deacylase 1)
- PABPC1 (poly(A) binding protein cytoplasmic 1)
- PTMA (prothymosin alpha)
- CDC73 (cell division cycle 73)
- EMP1 (epithelial membrane protein 1)
- FBXO11 (F-box protein 11)
- UBR5 (ubiquitin protein ligase E3 component n-recognin 5)
- NUCKS1 (nuclear casein kinase and cyclin dependent kinase substrate 1)
- STRN3 (striatin 3)
- PFN1 (profilin 1)
- ENAH (ENAH actin regulator)
- ZFAND3 (zinc finger AN1-type containing 3)
- PEG10 (paternally expressed 10)
- CDH6 (cadherin 6)
- SMURF2 (SMAD specific E3 ubiquitin protein ligase 2)
- PTPN12 (protein tyrosine phosphatase non-receptor type 12)
- LUC7L3 (LUC7 like 3 pre-mRNA splicing factor)
- ITGAV (integrin subunit alpha V)
- USP3 (ubiquitin specific peptidase 3)
- HSPD1 (heat shock protein family D (Hsp60) member 1)
- SETD5 (SET domain containing 5)
- NOP58 (NOP58 ribonucleoprotein)
- KMT2E (lysine methyltransferase 2E (inactive))
- GOLGA4 (golgin A4)
- TRIO (trio Rho guanine nucleotide exchange factor)
- TBC1D12 (TBC1 domain family member 12)
- MTF2 (metal response element binding transcription factor 2)
- G2E3 (G2/M-phase specific E3 ubiquitin protein ligase)
- MRPS30 (mitochondrial ribosomal protein S30)
- GALNTL6 (polypeptide N-acetylgalactosaminyltransferase like 6)
- YES1 (YES proto-oncogene 1, Src family tyrosine kinase)
- NCOR1 (nuclear receptor corepressor 1)
- MAP4 (microtubule associated protein 4)
- ADAM9 (ADAM metallopeptidase domain 9)
- BCLAF1 (BCL2 associated transcription factor 1)
- PUM1 (pumilio RNA binding family member 1)
- KDM2A (lysine demethylase 2A)
- ADGRL3 (adhesion G protein-coupled receptor L3)
- FAM171B (family with sequence similarity 171 member B)
- WAC (WW domain containing adaptor with coiled-coil)
- ILF3 (interleukin enhancer binding factor 3)
- RBM25 (RNA binding motif protein 25)
- SLC38A2 (solute carrier family 38 member 2)
- SHROOM3 (shroom family member 3)
- TAOK1 (TAO kinase 1)
- HMGA2 (high mobility group AT-hook 2)
- CSDE1 (cold shock domain containing E1)
- N4BP2L2 (NEDD4 binding protein 2 like 2)
- PRR16 (proline rich 16)
- ZC3H15 (zinc finger CCCH-type containing 15)
- POTEF (POTE ankyrin domain family member F)
- PICALM (phosphatidylinositol binding clathrin assembly protein)
- LRPPRC (leucine rich pentatricopeptide repeat containing)
- BIRC6 (baculoviral IAP repeat containing 6)
- RAPGEF2 (Rap guanine nucleotide exchange factor 2)
- ASH1L (ASH1 like histone lysine methyltransferase)
- SMCHD1 (structural maintenance of chromosomes flexible hinge domain containing 1)
- PDIA3 (protein disulfide isomerase family A member 3)
- TOP2A (DNA topoisomerase II alpha)
- ABL2 (ABL proto-oncogene 2, non-receptor tyrosine kinase)
- ARID4B (AT-rich interaction domain 4B)
- DHX9 (DExH-box helicase 9)
- MKLN1 (muskelin 1)
- FXR1 (FMR1 autosomal homolog 1)
- NIPBL (NIPBL cohesin loading factor)
- ARIH1 (ariadne RBR E3 ubiquitin protein ligase 1)
- PPP4R1 (protein phosphatase 4 regulatory subunit 1)
- HNRNPU (heterogeneous nuclear ribonucleoprotein U)
- SRP54 (signal recognition particle 54)
- CCNL1 (cyclin L1)
- RNF13 (ring finger protein 13)
- TBL1XR1 (TBL1X/Y related 1)
- HSP90AA1 (heat shock protein 90 alpha family class A member 1)
- SLK (STE20 like kinase)
- PDIA6 (protein disulfide isomerase family A member 6)
- WDR43 (WD repeat domain 43)
- RDX (radixin)
- PRKDC (protein kinase, DNA-activated, catalytic subunit)
- ATP5F1B (ATP synthase F1 subunit beta)
- PAPOLA (poly(A) polymerase alpha)
- CNOT1 (CCR4-NOT transcription complex subunit 1)
- MARCHF6 (membrane associated ring-CH-type finger 6)
- ARHGAP21 (Rho GTPase activating protein 21)
- ZNF638 (zinc finger protein 638)
- ACBD3 (acyl-CoA binding domain containing 3)
- USP34 (ubiquitin specific peptidase 34)
- FAM168A (family with sequence similarity 168 member A)
- SMC3 (structural maintenance of chromosomes 3)
- TTC3 (tetratricopeptide repeat domain 3)
- SRRM1 (serine and arginine repetitive matrix 1)
- TLK2 (tousled like kinase 2)
- PDS5A (PDS5 cohesin associated factor A)
